Organism: Homo sapiens
Source: Harmonizome dataset LINCS L1000 CMAP Chemical Perturbation Consensus Signatures
Set type: small molecule perturbation
Association: gene-small molecule associations by differential expression of gene following small molecule perturbation
Measurement: gene expression by L1000 assay

Increased expression (27):
CLIC1 LOX DCAF10 RSL1D1 UBE2I UNKL ABCC3 BCAR3 PSORS1C2 CCR6 SIPA1L3 INHA SS18 METTL9 BRAF KLF3 SNHG32 AXIN1 MTF2 UGGT2 PSMD8 GMEB1 PRKCH TNFRSF13B OSMR
MEX3D PLSCR1

Decreased expression (22):
PSIP1, ECM1, WFS1, NFATC4, SNAP25, SRSF6, DGLUCY, POGLUT1, HSD17B4, NPAS3, KIF11, SPEN, LRPPRC, KHSRP, INSM1, POLQ, CEP72, CPNE3, MAD1L1, CBR4, TMEM97, SNX4

Gene set: tanshinone-iia
